Organism: Rattus norvegicus
Source: Enrichr library DrugMatrix
Set type: genes differentially expressed in rat or human cells and tissues after a compound
Resource: https://ntp.niehs.nih.gov/drugmatrix/

Up-regulated or higher (295):
Abtb1 Acaa2 Acly Acsl4 Acta2 Adamtsl2 Adgre5 Aif1 Ak2 Akt2 Alas2 Aldh3a2 Alox15 Ankmy2 Ankrd10 Ap2m1 Apoe Araf Arhgap45 Arl6ip5 Arrb2 Atm Atosb Atp5mc2 B3GNT1
Bcap31 Bcas2 Bcr Bnip3l Bpgm Bri3 Btbd1 Btf3 Btg2 C17h6orf62-ps1 C1h19orf12 C1qa C1qb C1qbp C1qc Capg Cav1 Ccl5 Ccl6 Ccni Cd36 Cd53 Cd63 Cd74 Cdc25b
Cdc42 Cdc5l Cdh1 Cdk11bl1 Chst12 Cib1 Cisd1 Clic2 Cln6 Clu Cnot2 Cnot8 Cnp Cnppd1 Cnpy3 Col6a1 Copz1 Cp Cpt1a Creg1 Crlf3 Ctla2a Ctsc Ctse Ctss
Cul3 Cuta Cwc25 Cxxc5 Dapk1 Ddx6 Dennd5a Dhrs1 Dnase1l3 Dnpep Dohh Dstn Dusp2 Dusp3 Dusp7 Ece1 Eef1b2 Eif5 Eva1b Exoc3l4 Fabp4 Fbln5 Fcgr3a Fcgrt Fcna
Fermt3 Fgl2 Fnbp1 Furin Gabarap Gda Gdi2 Ggh Git2 Glul Gpsm3 Gpx3 Grn Gsta2 Gstp1 Hal Herpud1 Hmox1 Hnrnpa1 Htra1 Ifit1 Il16 Ip6k1 Iqgap3 Irf1
Irf2bpl Isyna1 Itgb2 Itm2c Jak3 Jchain Kansl3 Kat5 Kcna2 Kcnj8 Khk Pnp Kmt2c Laptm4b Laptm5 Lck Ldha Limd2 LOC641523 Loxl1 Lrba Lrg1 Lrp1 Ltbp4 Ly86
Lypla2 Maf Maf1 Map3k12 Mfge8 Mgat3 Mgp Mkrn1 Msmo1 Mxd4 Nap1l4 Ndfip1 Ndufb5 Nek7 Nfib Ninj1 Nop53 Notch1 Nr1h3 P4hb Pabir1 Pan3 Pdia3 Pfdn2 Pfdn5
Pgam1 Phospho1 Pik3cd Pip4k2a Plac8 Plbd1 Plbd2 Pnpla2 Pnrc1 Pon2 Ppp1r18 Prelid1 Prex1 Prf1 Prkd3 Prph Prr13 Psmb10 Psmb9 Psmd11 Psmd4 Ptcd3 Ptp4a3 Ptpn11 Ptpn18
Pttg1ip Rab11b Rab29 Rack1 Rasa3 Rassf5 Rcbtb2 Rere RGD1561181 RGD1563521 Rgr Rhog Rnf10 Rnf130 Rpl10 Rpl12 Rpl6 Rps10 Rps3a Rps8 Rpsa Rrp7a Rsad2 RT1-Da Runx1
S100a9 Secisbp2l Selenop Septin1 Septin4 Sf3b2 Shisa5 Skap2 Slc25a36 Slc40a1 Slc6a18 Slc7a7 Slco2b1 Smad5 Smap2 Smco4 Snw1 Snx3 Snx33 Sparc Spcs3 Specc1l Src Srsf5 Stat1
Stat3 Stk38 Swi5 Sypl1 Syvn1 Taldo1 Tatdn2 Tcp11l2 Thpol1 Tln1 Tmcc2 Tmem126a Tmem176a Tmem39b Tmem50a Tmt1a Tob2 Tpm4 Tprg1l Tsen34 Tspan3 Tuba1b Txnip Tyrobp Ube2b
Ube2z Ubl3 Ucp2 Uhrf2 Unc93b1 Use1 Vamp2 Vcam1 Vmp1 Vsir Wbp2 Wdr1 Wdr45 Wipf1 Xpo7 Ybx3 Ypel3 Zcchc7 Zfp36 Zfp36l1

Down-regulated or lower (305):
Abcb10, Abhd8, Abi3bp, Actl6a, Acyp1, Adra1b, Akap17a, Alad, Anapc2, Ankrd13a, Ankrd13c, Anp32e, Anxa1, Arf5, Arhgap11a, Asic3, Asxl1, Atad2, Atp2b1, Atp5f1a, Atp5f1d, Atp5mc1, Atp5mc3, Atp5mf, Atp5pb,
Atp5po, Azi2, Baat, Banf1, Baz1b, Bola3, Bud23, Ca2, Capn15, Capn9, Carhsp1, Cbx5, Ccdc47, Ccna2, Ccnd2, Ccng1, Ccnt2, Cd37, Cd48, Cdc45, Cdca8, Cdk1, Cdkn2c, Cenatac, Cenpt,
Cfl1, Chst10, Ckap5, Cks2, Clk4, Clta, Cndp1, Cnn2, Cnot10, Cnot9, Cops4, Cotl1, Cox7b, Ctsh, Cyb5a, Cycs, Cyp1a1, Dazap1, Ddx24, Dek, Dhrs11, Dnajc9, Dot1l, Dut, Dynll1,
Eif2s2, Eif3h, Eif4a1, Eif4e2, Eif5b-ps1, Emb, Emc10, Ewsr1, Fam111a, Farsb, Fbl, Fcf1, Fcmr, Fem1b, Flna, Fmc1, Fn3k, Foxa3, Fth1, Gapvd1, Gatad2b, Gclc, Ghdc, Gins1, Glod5,
Gnb1, Gypc, H2az2, Hk1, Hmbs, Hmga2, Hmgb1, Hmgb2, Hmgn1, Hnrnpk, Hrg, Hspe1, Hypk, Ibsp, Ifrd2, Incenp, Inhbe, Ints13, Ints14, Ipo7, Irf7, Katnbl1, Kel, Kifc1, Kmt5a,
Kntc1, Kti12, Lage3, Larp4b, Lcp1, Lgals3, Lgals3bp, Lig1, Lig4, LOC685020, LOC685548, Lsm12, Lsm5, Luc7l2, Lyar, Macroh2a1, Marcks, Mcm4, Mcm5, Mdc1, Med1, Micos10, Minpp1, Mki67, Mmp14,
Morc3, Mpp1, Mrpl18, Mrpl28, Mrpl43, Mrps12, Mrps5, Mybl2, Myh9, Myo9b, Ncapd2, Ndufa5, Ndufb10, Ndufb11, Ndufb7, Ndufb8, Ndufv2, Nedd8, Nme2, Nop10, Nop58, Notch2, Nptxr, Nxt1, Orc6,
Papola, Papss1, Pck2, Pcna, Pecr, Pgap6, Pgk1, Pilrb2l2, Pip5k1c, Pkd2, Plrg1, Popdc2, Ppm1f, Ppp1ca, Ppp4r3a, Prc1, Prdx2, Prg2, Prkar2a, Prpf39, Prpsap2, Psma2, Psma4, Psma5, Psma6,
Psmb3, Psme2, Ptpa, Ptpn7, Ptprj, Pts, Racgap1, Rai14, Ran, Rbis, Rbm39, RBMXRT, Rexo2, Rexo4, Rfc3, RGD1564906, Rilpl2, Rpl10a, Rpl23, Rpl35a, Rpl39, Rps11, Rps15, Rps17, Rps19,
Rps5, Rps6, Rps7-ps20, Rrm1, Rtcb, S100a4, S100b, Sars1, Scn4a, Selenow, Serpini2, Sfpq, Sft2d1, Sh2b1, Shmt2, Slc4a1, Slc7a12, Slk, Slpi, Slu7, Smim7, Sms, Snrnp27, Snrpa, Snrpel1,
Sod1, Son, Spc24, Spon2, Srd5a3, Srp68, Ssr3, Sstr2, St3gal5, Stat2, Stmn1, Stt3b, Stx1b, Tacc3, Tacr1, Tagln, Tardbp, Tbce, Tcp1, Tfrc, Tln2, Tmed9, Tmem134, Tmem14c, Tmem256,
Tmpo, Tnf, Tnfsf12, Top1, Tpm2, Tpt1, Tram1, Triobp, Trir, Trpm7, Tubb4b, Tubb5, Txn1, Uba2, Ube2e2, Ube2l6, Ubl4a, Ubr7, Uqcrh, Urod, Usp18, Usp2, Vamp4, Vdac3, Vipr1,
Vps25, Vps51, Ybx1, Ypel4, Zfx

Gene set: Diethylstilbestrol-280 mg/kg in Corn Oil-Rat-Spleen-1d
